Gene list: CRCGN015_MCF10A_48H:E08
Species: Homo sapiens
Database: Harmonizome dataset Carcinogenome Chemical Perturbation Carcinogenicity Signatures
Description: methenamine 33.49 um perturbation at 48 h in MCF10A (Carcinogenome)
Set type: small molecule perturbation
Association: gene-small molecule perturbation associations by differential expression of gene following small molecule perturbation
Measurement: gene expression by L1000 assay

Increased expression (50):
E2F2 ABL1 PPARG SCRN1 RPL18 GAPDH HYOU1 UBB RPS29 PTGFR ENOSF1 RPL27A RPL32 RPS11 FAU RPS25 RPS19 CHEK2 RPL9 RPS10 KLHDC4 RPL34 RPL4 RPL8 RPLP2
TCFL5 SNRPG TPT1 RPL38 RPS16 RPL27 PSMG2 RPS18 RPS3A RPL41 COMMD1 RPL23A RPL12 RPLP1 MTCH2 RPS4X RPL21 RPS12 PHB2 DAZAP1 RPL30 RPL7A CHCHD2 ATP5F1D RPS15A

Decreased expression (20):
PSMD10 KRT14 MSMO1 ATG4A PDLIM1 GNPAT HMGCS1 MAP4K4 PODXL RBM41 FN1 SMYD3 GGPS1 TXNRD1 WWC1 MORF4L2 S100A8 KRT7 HEG1 SNRPN
